Methotrexate_SW 1271
Homo sapiens, Harmonizome dataset Tahoe Therapeutics Tahoe 100M Perturbation Atlas

Methotrexate perturbation in SW 1271 cell line (Tahoe Therapeutics)

Set type: drug perturbation
Association: gene-drug perturbation associations by differential expression of gene following drug perturbation
Measurement: gene expression by RNA-seq

Increased expression (100):
- FNDC3B (fibronectin type III domain containing 3B)
- PCBP2 (poly(rC) binding protein 2)
- PTMA (prothymosin alpha)
- LDHA (lactate dehydrogenase A)
- VIM (vimentin)
- DGKD (diacylglycerol kinase delta)
- SREK1 (splicing regulatory glutamic acid and lysine rich protein 1)
- NPM1 (nucleophosmin 1)
- ATP13A3 (ATPase 13A3)
- TRIO (trio Rho guanine nucleotide exchange factor)
- MSN (moesin)
- SMAD3 (SMAD family member 3)
- HILPDA (hypoxia inducible lipid droplet associated)
- TXNRD1 (thioredoxin reductase 1)
- TAF1D (TATA-box binding protein associated factor, RNA polymerase I subunit D)
- GOLGA4 (golgin A4)
- EEF2 (eukaryotic translation elongation factor 2)
- NAP1L1 (nucleosome assembly protein 1 like 1)
- PKM (pyruvate kinase M1/2)
- ARHGEF12 (Rho guanine nucleotide exchange factor 12)
- ENO1 (enolase 1)
- YAP1 (Yes1 associated transcriptional regulator)
- RBM39 (RNA binding motif protein 39)
- SETD5 (SET domain containing 5)
- MATR3 (matrin 3)
- AKAP12 (A-kinase anchoring protein 12)
- SLC2A3 (solute carrier family 2 member 3)
- BIRC3 (baculoviral IAP repeat containing 3)
- EFNA5 (ephrin A5)
- HSP90AB1 (heat shock protein 90 alpha family class B member 1)
- UACA (uveal autoantigen with coiled-coil domains and ankyrin repeats)
- TBC1D5 (TBC1 domain family member 5)
- ANKRD28 (ankyrin repeat domain 28)
- HNRNPU (heterogeneous nuclear ribonucleoprotein U)
- TPX2 (TPX2 microtubule nucleation factor)
- RSRC2 (arginine and serine rich coiled-coil 2)
- NAMPT (nicotinamide phosphoribosyltransferase)
- NUP58 (nucleoporin 58)
- MAP4K5 (mitogen-activated protein kinase kinase kinase kinase 5)
- SPAG9 (sperm associated antigen 9)
- RPS18 (ribosomal protein S18)
- TOP2A (DNA topoisomerase II alpha)
- MBNL1 (muscleblind like splicing regulator 1)
- PALM2AKAP2 (PALM2 and AKAP2 fusion)
- UGCG (UDP-glucose ceramide glucosyltransferase)
- WAC (WW domain containing adaptor with coiled-coil)
- PHF21A (PHD finger protein 21A)
- DSCAM (DS cell adhesion molecule)
- KIF5B (kinesin family member 5B)
- SON (SON DNA and RNA binding protein)
- EIF4G1 (eukaryotic translation initiation factor 4 gamma 1)
- NCEH1 (neutral cholesterol ester hydrolase 1)
- CHD1 (chromodomain helicase DNA binding protein 1)
- CKAP5 (cytoskeleton associated protein 5)
- PGK1 (phosphoglycerate kinase 1)
- TPR (translocated promoter region, nuclear basket protein)
- DYNC1H1 (dynein cytoplasmic 1 heavy chain 1)
- CENPF (centromere protein F)
- PIAS1 (protein inhibitor of activated STAT 1)
- HNRNPH1 (heterogeneous nuclear ribonucleoprotein H1)
- CD44 (CD44 molecule (IN blood group))
- PPP1R15A (protein phosphatase 1 regulatory subunit 15A)
- SET (SET nuclear proto-oncogene)
- XRN2 (5'-3' exoribonuclease 2)
- CTNNB1 (catenin beta 1)
- HNRNPA1 (heterogeneous nuclear ribonucleoprotein A1)
- SPTLC1 (serine palmitoyltransferase long chain base subunit 1)
- GSK3B (glycogen synthase kinase 3 beta)
- CALM1 (calmodulin 1)
- PPIG (peptidylprolyl isomerase G)
- PABPC1 (poly(A) binding protein cytoplasmic 1)
- YBX3 (Y-box binding protein 3)
- PDS5B (PDS5 cohesin associated factor B)
- PTPN12 (protein tyrosine phosphatase non-receptor type 12)
- CNTRL (centriolin)
- ZNF292 (zinc finger protein 292)
- BAZ1B (bromodomain adjacent to zinc finger domain 1B)
- RPS3 (ribosomal protein S3)
- HIF1A (hypoxia inducible factor 1 subunit alpha)
- CEP250 (centrosomal protein 250)
- ATRX (ATRX chromatin remodeler)
- ADAM10 (ADAM metallopeptidase domain 10)
- BASP1 (brain abundant membrane attached signal protein 1)
- HNRNPC (heterogeneous nuclear ribonucleoprotein C)
- PCMT1 (protein-L-isoaspartate (D-aspartate) O-methyltransferase)
- ERGIC3 (ERGIC and golgi 3)
- BRWD1 (bromodomain and WD repeat domain containing 1)
- WBP11 (WW domain binding protein 11)
- ANO6 (anoctamin 6)
- TOP2B (DNA topoisomerase II beta)
- DDX1 (DEAD-box helicase 1)
- MCL1 (MCL1 apoptosis regulator, BCL2 family member)
- ALG9 (ALG9 alpha-1,2-mannosyltransferase)
- HUWE1 (HECT, UBA and WWE domain containing E3 ubiquitin protein ligase 1)
- AUH (AU RNA binding methylglutaconyl-CoA hydratase)
- ACBD3 (acyl-CoA binding domain containing 3)
- HJURP (Holliday junction recognition protein)
- KIAA1328 (KIAA1328)
- MRE11 (MRE11 double strand break repair nuclease)
- BIRC6 (baculoviral IAP repeat containing 6)

Decreased expression (100):
- GAPDH (glyceraldehyde-3-phosphate dehydrogenase)
- HMGA2 (high mobility group AT-hook 2)
- TPT1 (tumor protein, translationally-controlled 1)
- UBE2E2 (ubiquitin conjugating enzyme E2 E2)
- PRKCA (protein kinase C alpha)
- RAD51B (RAD51 paralog B)
- IMMP2L (inner mitochondrial membrane peptidase subunit 2)
- ZC3HAV1 (zinc finger CCCH-type containing, antiviral 1)
- SLC38A2 (solute carrier family 38 member 2)
- ZBTB20 (zinc finger and BTB domain containing 20)
- INTS6 (integrator complex subunit 6)
- AHNAK (AHNAK nucleoprotein)
- SH3KBP1 (SH3 domain containing kinase binding protein 1)
- THSD4 (thrombospondin type 1 domain containing 4)
- RABGEF1 (RAB guanine nucleotide exchange factor 1)
- ABL2 (ABL proto-oncogene 2, non-receptor tyrosine kinase)
- VCL (vinculin)
- TMSB10 (thymosin beta 10)
- CD55 (CD55 molecule (Cromer blood group))
- RAI14 (retinoic acid induced 14)
- NF1 (neurofibromin 1)
- FER (FER tyrosine kinase)
- HSP90B1 (heat shock protein 90 beta family member 1)
- IGF2 (insulin like growth factor 2)
- PRSS23 (serine protease 23)
- CCDC138 (coiled-coil domain containing 138)
- KCNMA1 (potassium calcium-activated channel subfamily M alpha 1)
- PNRC1 (proline rich nuclear receptor coactivator 1)
- NEDD4L (NEDD4 like E3 ubiquitin protein ligase)
- CAVIN1 (caveolae associated protein 1)
- ITGA2 (integrin subunit alpha 2)
- ZC3H12C (zinc finger CCCH-type containing 12C)
- AGAP1 (ArfGAP with GTPase domain, ankyrin repeat and PH domain 1)
- RNF213 (ring finger protein 213)
- TAS2R14 (taste 2 receptor member 14)
- NLK (nemo like kinase)
- PRR16 (proline rich 16)
- DCBLD2 (discoidin, CUB and LCCL domain containing 2)
- OSMR (oncostatin M receptor)
- PRH1 (proline rich protein HaeIII subfamily 1)
- PCED1B (PC-esterase domain containing 1B)
- RANBP17 (RAN binding protein 17)
- CDH4 (cadherin 4)
- GPC5 (glypican 5)
- EGFR (epidermal growth factor receptor)
- RPLP0 (ribosomal protein lateral stalk subunit P0)
- EPAS1 (endothelial PAS domain protein 1)
- YWHAB (tyrosine 3-monooxygenase/tryptophan 5-monooxygenase activation protein beta)
- ZC3H6 (zinc finger CCCH-type containing 6)
- TMTC2 (transmembrane O-mannosyltransferase targeting cadherins 2)
- STAU2 (staufen double-stranded RNA binding protein 2)
- GNAS (GNAS complex locus)
- ARHGEF28 (Rho guanine nucleotide exchange factor 28)
- NUFIP2 (nuclear FMR1 interacting protein 2)
- WIPF1 (WAS/WASL interacting protein family member 1)
- ZSWIM6 (zinc finger SWIM-type containing 6)
- DPYD (dihydropyrimidine dehydrogenase)
- BMPR2 (bone morphogenetic protein receptor type 2)
- ZNF609 (zinc finger protein 609)
- SMAD2 (SMAD family member 2)
- ASPH (aspartate beta-hydroxylase)
- PHLDB2 (pleckstrin homology like domain family B member 2)
- BTBD9 (BTB domain containing 9)
- ITGAV (integrin subunit alpha V)
- FAM114A1 (family with sequence similarity 114 member A1)
- PHF3 (PHD finger protein 3)
- CDKAL1 (CDKAL1 threonylcarbamoyladenosine tRNA methylthiotransferase)
- DDX17 (DEAD-box helicase 17)
- BICD1 (BICD cargo adaptor 1)
- BPTF (bromodomain PHD finger transcription factor)
- UBB (ubiquitin B)
- LPP (LIM domain containing preferred translocation partner in lipoma)
- TNRC6B (trinucleotide repeat containing adaptor 6B)
- SDC4 (syndecan 4)
- NALCN (sodium leak channel, non-selective)
- APBB2 (amyloid beta precursor protein binding family B member 2)
- DDX60 (DExD/H-box helicase 60)
- ZFAND3 (zinc finger AN1-type containing 3)
- MT2A (metallothionein 2A)
- STARD13 (StAR related lipid transfer domain containing 13)
- IRF2BP2 (interferon regulatory factor 2 binding protein 2)
- MARCKS (myristoylated alanine rich protein kinase C substrate)
- RPS6KA2 (ribosomal protein S6 kinase A2)
- UMAD1 (UBAP1-MVB12-associated (UMA) domain containing 1)
- CLIP1 (CAP-Gly domain containing linker protein 1)
- ZXDC (ZXD family zinc finger C)
- MAP4K3 (mitogen-activated protein kinase kinase kinase kinase 3)
- SPDYA (speedy/RINGO cell cycle regulator family member A)
- ROCK2 (Rho associated coiled-coil containing protein kinase 2)
- DTNA (dystrobrevin alpha)
- FMNL2 (formin like 2)
- ANKS1B (ankyrin repeat and sterile alpha motif domain containing 1B)
- OPTN (optineurin)
- ZC3H12B (zinc finger CCCH-type containing 12B)
- ERCC6L2 (ERCC excision repair 6 like 2)
- NPR2 (natriuretic peptide receptor 2)
- EGR1 (early growth response 1)
- FKBP10 (FKBP prolyl isomerase 10)
- GOLM2 (golgi membrane protein 2)
- TM4SF1 (transmembrane 4 L six family member 1)
